# Cell-essential genes in OACM5.1 C

Organism: Homo sapiens
Source: BioGRID ORCS
Library: Human CRISPR Library v.1.1 (CRISPRn, knockout, Cas9)
Format: Pool, negative selection
Genes scored: 17995
Analysis: BAGEL
Hit criterion: Score.1 (Bayes Factor) > 0.0
Study: Behan FM (2019), PMID 30971826

Genes with a Scaled Bayesian Factor (BF) greater than 0 were identified as fitness genes (hits) for this cell line in this CRISPR screen. The modified BAGEL analysis computed gene-level BFs by the sgRNAs by averaging them instead of summing them. A 5% FDR threshold was used.

Hits (1387):
USP17L5, LCE1E, TBC1D3F, PLGLB2, EIF2B5, FBXO5, POLR2F, SLU7, DDB1, BCL2L1, USP39, PSMA7, EIF1AX, POLR2E, LSM5, PPIA, SF3B2, YARS1, VPS28, NARS1, WDR33, YRDC, TUBB, PSMB2, GTPBP4,
TSR2, ERCC3, ANAPC1, RPLP2, NPIPA5, SNU13, NCBP2, NCBP1, CIAO3, MFAP1, MCM7, MCL1, MAD2L1, LSM2, KIF11, KEAP1, HSPA9, HMGCS1, H2BC7, H2BC3, GPI, FAU, FAM86B1, EIF3F, EEF2,
DMAP1, DHDDS, CTR9, CSE1L, CRNKL1, COPB2, COPB1, CNOT3, CKAP5, CDT1, CDK1, CDC27, CDC23, CDC16, CCT6A, CCT3, YJU2, CARS1, BCL2L2-PABPN1, BANF1, ATP6V0C, ATP2A2, ABCE1, AARS1, XAB2,
WEE1, VCP, UFD1, UBL5, TUBA1B, THOC2, TCP1, SRSF3, SRSF2, SRP54, SRP19, SPC25, SPC24, SNRPG, SNRPF, SNRPE, SNRPD3, SNRPD1, SNRPA1, SMU1, SF3B5, SF3B4, SF3B3, SF3B6, SF1,
SEC61A1, SARS1, RUVBL2, RRM1, RPSA, RPS8, RPS4X, RPS3, RPS28, RPS23, RPS21, RPS20, RPS19, RPS16, RPS15A, RPS15, RPS14, RPS12, RPLP0, RPL7A, RPL5, RPL38, RPL37A, RPL34, RPL32,
RPL31, RPL3, RPL27A, RPL23A, RPL23, RPL21, RPL18A, RPL17, RPL15, RPL13, RPL12, RPA3, RGPD6, RBMX, RANGAP1, RAN, PUF60, PSMC3, PSMB6, PSMB4, PSMB3, PSMA6, PSMA3, PSMA2, PRPF38A,
PRPF19, PRELID1, POLR3B, POLR3A, POLR2K, POLR2C, POLR2B, POLR2A, POLD1, PLK4, PLK1, PHF5A, PHB2, PCNA, NUTF2, RTF2, COPZ1, IMP3, DDX54, RPS7, RPS27A, LUC7L3, TSG101, ISCU, H2AC14,
POLR3K, RPS11, DHFR, SRSF7, PSMA1, POLR2D, SNW1, ATP6V0D1, PRIM1, INTS11, SDE2, ACTL6A, ATP6V1A, DDX56, RBX1, SART3, AQR, UBE2I, PGD, EIF3B, DTL, SEH1L, PSMC2, PPIL2, CHMP6,
ERH, LSM3, PTPN23, HK2, RPL30, IGBP1, NUP85, KAT8, SETD1A, PRPF8, NEDD1, DTYMK, KIN, EIF3D, PRELID3B, GPN1, PPWD1, GTF2B, CTDP1, SF3A3, ORC6, RPS5, RPL10A, CDC45, PSMC4,
PPP1R12A, PSMD6, SUPT16H, PHB1, CHEK1, ALG1L1P, SNRNP200, RCL1, INTS9, PRPF31, NAA50, NAPA, CDC5L, ACTB, EIF3A, IARS1, RPL6, BRF2, SPDL1, CCT8, DHX37, TONSL, NAT10, HNRNPK, IGF1R,
LSM7, U2AF1, PSMD11, SEC13, OGT, MARS1, RPL36A, TRAPPC8, YBX1, PSMD3, CDC7, RPL19, DHX15, ABCB7, CHAF1B, AURKA, FDX2, NUBP1, DDX47, CCNK, RPL11, NPLOC4, NUS1, NOP58, EIF3I,
PAFAH1B1, TNPO3, USPL1, PPP1R10, RPL26, KANSL2, SNRPD2, TRA2B, GPX4, NUP205, RPL7, UBAP1, GTF2E2, PRPF4, EEF1A1, NUF2, INTS2, ANAPC10, POLR3E, PSMD2, CDK9, NAA38, LONP1, ECD, EFTUD2,
UTP6, ANAPC5, RPS13, ARL2, HCFC1, UTP20, CLP1, MPHOSPH10, SNAPC3, CHAF1A, ATP6V1E1, SNRPB, POLR1F, ANAPC4, PSMB5, TBL3, H2BC15, UTP18, RSL24D1, POLD2, GAPDH, VPS25, RPLP1, BCAS2, NRF1,
H2BC13, SFPQ, UBA52, MYC, WDR75, PSMA5, TICRR, RPL13A, PPP1R11, ARIH1, SRPRA, ALG2, U2AF2, PMPCB, GPN2, ATP6V1B2, CPSF3, CDC20, WDR43, MDN1, RPA1, CEP192, TARDBP, HNRNPL, THOC1,
DBR1, GSPT1, NOP16, COPS6, SRSF1, RPA2, KRTAP5-10, ATP2B1, NIFK, NSF, SUPT6H, EIF4A3, EIF2B4, SNAPC4, ZNHIT2, RPAP1, PGAM4, SART1, COPA, GUK1, DDX5, GPKOW, RPL8, DNAJA3, ACTR10,
POLR3F, NOP56, EXOSC3, NUP160, RRN3, PGP, VCY, UBTF, PPP2R3C, GARS1, RPL18, DONSON, DYNC1I2, PSMA4, PDCD7, MAT2A, NKAP, WDR25, LSM4, GBF1, DARS1, MAK16, EIF2B2, POP5, AFG3L2,
VPS37A, SLC16A3, CDC26, SEC61G, EIF3M, RPP38, BUB3, ALYREF, POTEM, EIF4E, RPL36, RPS18, CPSF2, RPL4, CLTC, MCM2, CUL3, MTBP, VARS1, EIF2B3, U2SURP, BNIP1, DENR, CSNK2B, NOL6,
AAMP, SUPT5H, BIRC5, HGS, CRCP, CCNA2, HAUS1, MCRS1, TUBGCP3, TIMM23, TOP1, RHEB, UPF1, COPS5, POLR1C, EWSR1, EIF6, ITGAV, EPRS1, EXOSC6, CCDC51, CDK11A, MTREX, STX18, KPNB1,
POLR2L, RSL1D1, IPPK, SF3A1, ANKLE2, DIMT1, HSPE1, PSMB1, SF3A2, RUVBL1, TMA7, TTC27, DCTN3, PHAX, PSMD12, UXT, SSRP1, ADSS2, GOSR2, ZCCHC9, GINS1, TIMELESS, DAD1, RCC1, RFC5,
ADSL, MED11, CFLAR, SNRNP70, LYRM4, ATP6V1H, GOLGA6A, THAP1, UTP25, EIF5A, PKM, TRIAP1, ALG11, RACK1, ANAPC2, RPS24, TUBG1, PWP2, TUT1, PKMYT1, HDAC3, TOPBP1, KANSL3, RNF113A, PSMC6,
FBL, SUZ12, WDR82, CCT7, INTS4, GMPS, WARS1, TXNL4A, RPS9, PSMB7, PPP1CB, CCT2, BUD31, HEATR1, DUT, WDR70, PCBP2, DHX8, TFIP11, ATRN, NSA2, UPF2, CWC22, RPL14, NDC80,
RASA4, RPS6, SLC35B1, NUDT21, XRCC5, HNRNPH1, PLRG1, LARS1, CDC73, MVK, INTS7, RBM17, FPGS, PGAM1, EXOSC4, SPOUT1, SNAPC2, DDX24, GFPT1, EXOSC9, POLR2I, SMC4, USP8, H2BC9, PAM16,
TPX2, LCE1A, SNRNP27, GPS1, PDCD11, EIF2S1, SSU72, PCF11, KRR1, UTP4, PNN, RNF20, RAE1, KARS1, ZNG1A, MED28, AKIRIN2, RBM25, SYMPK, CCDC59, BRD4, POLD3, UBB, ZNG1C, PSMD13,
CHERP, THOC5, RRM2, GGPS1, WDR3, DYNC1H1, THOC3, GNL3, AATF, ELOB, POLR3H, ATP6V1G1, RIOK2, DDX10, TANGO6, NUDT4, SMARCA5, CDC6, NGDN, PSMD14, TOMM22, SDAD1, RBM19, DHX16, ABT1,
ZNF407, UBR4, FASN, H2BC4, POLE2, SRRT, CSTF3, E4F1, GABPA, IPO11, NOL10, ALG1, CEP350, CENPE, POLR2H, GTF2H1, ETF1, AP1G1, MZT1, CDC123, FERMT2, MVD, SMG1, SAP30BP, SLC39A7,
PDPK1, ARF4, RHOQ, COX6A1, RPL35A, POLA2, WDR36, NOL8, CENPK, CCNH, IRS2, RNGTT, ELOC, PES1, CCT4, COX6B1, WDHD1, KRTAP9-4, NOP14, FCF1, YAE1, ATL2, DNAJC9, TARS1, HAUS6,
PRAMEF6, VPS18, NOM1, NUCLEOLIN, SGO1, MED6, ELL, EIF4A1, MEPCE, ESPL1, ATP1A1, DHX36, LTV1, UTP11, POLA1, RPAP2, 729574, RNMT, PRPF38B, POLR1H, FARSA, PNO1, PREB, CTCF, SRP68,
NUP155, PDGFRA, SUDS3, ORC1, DNTTIP2, RPL27, FARSB, ESS2, EIF4G1, TOE1, HSPA8, CIAO2B, TUBA1C, NVL, GGTLC2, WDR12, SLC7A1, DDX18, GINS2, MRPL34, RPL35, DDX23, NPAT, COPE, PSMD1,
POLE, PABPN1, RABGGTB, DCTN2, SNRNP35, AURKB, HNRNPU, NOL7, BPTF, RNPC3, DKC1, POMP, RPS25, CAPZB, ING3, RMP64, ATP6V1D, SIN3A, GABPB1, RABL2A, RRP12, UTP15, TUBGCP2, H3-4, RPL7L1,
GOT1, CCDC12, SPCS2, BRIX1, YY1, LAS1L, ATR, SPRTN, MAX, SAP18, DDX6, POP1, RRP9, PPP1R2, RINT1, ZNF830, ACACA, CITED2, COXFA4, DCTN5, TAF1, PSMD4, WDR7, SYF2, CCT5,
PSMC1, XRCC6, FAM204A, SACM1L, KRTAP4-11, RBMXL1, FURIN, RPS2, KRTAP5-6, DHFR2, COPS2, GMNN, LIMS3, BMS1, MARCHF5, CDC40, EIF1AD, AHCTF1, MTOR, KRTAP5-11, NUP214, FSAF1, TTC1, EEF1B2, RFC3,
RRP7A, TUBGCP4, PDS5A, POLR2G, ACLY, SAMM50, PSMD7, SCFD1, WDR1, CHMP2A, URI1, HTATSF1, TRRAP, KIF23, NUP153, WBP1, PTPN11, LSM6, CHCHD4, CCND1, PRPF6, MED21, WBP11, MCM6, DDX20,
UBE2D3, INTS3, NRDE2, DDX27, EXOSC7, ALG10B, RPL22, SRCAP, ATP6V1F, RBM8A, POP7, PPP2R1A, CDK7, RBBP6, CENPM, IMP4, GRPEL1, PRPF18, RPS10, KCMF1, TOP2A, MMS22L, PMPCA, SNRNP25, DUXA,
PPP1R8, RBBP4, PRC1, INO80, BRF1, ARPP19, CRIPTO, RBBP5, ZNF207, DDX21, EXOSC2, LCE1F, RMP24, NIP7, SKIC8, CLNS1A, MED27, EIF3CL, RPF1, POLR1A, POTEG, GPN3, UBA1, NUP133, IDI1,
TUBGCP6, MRGBP, ERCC6-PGBD3, FCGR1BP, HNRNPC, TRIM49D1, SRPRB, GINS4, IFITM3, CNOT1, RBMX2, RPF2, DNM1L, POTEJ, AHCYL1, DNAJB6, BYSL, USP10, RFC4, RAC1, WDR5, ATP5F1C, PMF1-BGLAP, RPAP3, KRTAP21-1,
DCP2, CACTIN, CYCS, GEMIN8, TSR1, AK4, SPCS3, IARS2, WAPL, EXOSC8, BCCIP, PIK3CA, COX17, VHL, RPS29, H2BC6, RBM42, SNAPC1, DCTN6, NAA15, CAD, DDX41, PARVA, GNL3L, MAGOH,
EBNA1BP2, SLC38A2, TIMM44, COPS8, PRKAR1A, HAUS7, LSG1, SYVN1, RAD51C, DHX38, PPP1R7, HSP90B1, SRP9, THOC7, LIMS4, NEDD8, H2BC11, KAT5, FAM32A, USP36, ATP5F1D, EIF3E, MCM3AP, ZNF492, MRGPRX3,
ZPR1, PRDM10, DSN1, PFDN2, NOC2L, ACTR8, RNPS1, RAD51, ZNF236, CAND1, TTI1, YARS2, NFRKB, PISD, CENPN, RAMAC, FIP1L1, GTF2A2, NUBP2, SAE1, NUP88, DDX46, INO80B, PSMG4, CLSPN,
PFKFB2, CDAN1, PRPF40A, MED4, RACGAP1, ATP6V1C1, ZNF143, ZNF141, PDRG1, H2AC6, SENP6, FAM25A, AKR1B15, IER3IP1, EXOSC5, EIF3L, TRERF1, ABCF1, COPS4, CEBPZ, EIF5, SURF4, SRBD1, BUD13, YTHDC1,
SEC61B, NSL1, NFYB, NACA, INCENP, H2AZ1, ISG20L2, MGRN1, BANP, HSPA5, ACTR6, OTOP1, PRR13, ARCN1, SRFBP1, OPA1, NLE1, COA5, TTF1, QARS1, EIF2S2, CSNK1A1, NUP62, RABGGTA, KRTAP12-4,
PAQR8, SEM1, RPN1, PPP1R15B, DNAJC11, SLC7A6OS, TTI2, STIL, MED17, ACTR2, PRAC1, UBE2V1, CCNL1, PABPC1, SARS2, FTH1, SNAP23, HAUS3, POLR3C, POLR1D, MED31, TERF1, ZC3H18, ITPK1, DEXI,
RBM10, COX7C, NFS1, RPL24, GTF2H2C, TOMM40, RPP30, NBAS, NAA10, BUB1B, EXOC3, NMD3, NCOR1, RDM1, ILF2, DEFB4A, IPO7, SLC20A1, PFN1, SPDYE1, TAF7, WTAP, SLC7A5, MCTS1, TMED10,
INTS8, H3C11, HAUS8, PSMG2, UBE2L3, ALG10, VPS16, NUP98, GINS3, SLBP, BACC1, BIRC6, EP300, GFER, FBXO11, FNTA, GTF3C2, RPN2, EIF2S3, SMC2, AGAP6, EXTL3, SMG5, LIMS1, RFC2,
LCE2C, BAK1, FBXO9, CRCT1, MRPL50, ARMC7, GYPE, SNUPN, RHOXF2B, MARCHF6, OSTC, LDHA, NOL12, PFAS, PNPT1, SMC1A, MCM3, DNAJC17, SVBP, SLC25A38, CDC37, NUP50, CENPC, PTTG1, PRPF3,
ISY1, COX7B, RBM28, CENPL, USP37, TIMM13, CTPS1, FDPS, NAMPT, WDR18, RBM39, SRP14, TELO2, TRAM1L1, DDX49, HAUS5, MYBBP1A, MRPS34, H2BC26, TXNRD1, SEC62, COPG1, PSMD8, TBCD, YWHAE,
FAM91A1, EBI3, SSX2, SPRR2G, EIF3K, EGR2, RPL26L1, WNK1, HNRNPM, PTBP1, IK, SLC19A2, FMC1-LUC7L2, GNB1L, TOP3A, ICE1, NHP2, AMD1, HMGCR, AP1S2, TAF6, PAXBP1, RPP14, ERCC2, CNOT9,
ZC3H8, DNAJC8, UBA6, NOPCHAP1, MT1E, CDCA2, NOP10, CENPW, H2BC21, POP4, NFYA, UQCRFS1, THAP5, GEMIN7, POTEI, NUP43, CENPI, MRTO4, ITM2B, BTF3, ANAPC11, CDCA5, PMF1, MED30, XPOT,
TBCB, ZNF85, ZNF730, CUL1, MMGT1, EZH2, TRAPPC5, EIF1, GNL2, HYPK, CFAP298, H2BC8, RPE, KRTAP4-2, NHERF4, TUBGCP5, URB1, MCM4, LMNA, WDR74, EIF1AY, RFC1, PSMC5, RARS1, TRAPPC2,
CDK6, RRAGA, DPH3, ENO1, HSPD1, TRAPPC11, EIF2B1, NAA30, RSPH10B, HIRA, RALBP1, SASS6, CHCHD3, UTP14A, MED10, GATAD2A, RIOK1, NOP2, DEFB128, AKTIP, DOCK4, IGLON5, DNAJA1, FAR2, RPL10,
KRTAP9-6, CLEC18B, RAB7A, SMIM3, ZBTB35, LYZL2, KLF16, MRPS17, CASTOR3P, CD3D, VIRMA, TAF13, MTAP, RSU1, SFSWAP, SRSF10, F8A3, BET1, MIMS1, TMEM183A, TTK, NAIP, UPK3BL1, TIPIN, MRPS14,
HARS1, DAP3, KRTAP4-8, NOB1, MRPL47, ARMC5, DIS3, RARS2, H2AB1, FAHD2B, PLS3, H2BC12, MCM10, BDP1, POTEE, SUPV3L1, RHBDF1, ZBTB17, ARID4B, KRTAP5-5, RTEL1, PRMT1, ELP4, CEP120, XRN1,
ZNF705G, TRMT112, CDK2, GTF2A1, SS18L2, CTAG1A, KRTAP4-7, CLASRP, BUD23, TCERG1, PIH1D2, STRADB, BORA, CNOT7, KANSL1, NADK, TGS1, RTF1, GTF2F1, LLPH, CIAO1, WAC, PIN4, CTNNBL1, USP17L10,
SSX4, SEL1L, ZNF217, POTED, SLC4A2, EIF3J, MAPK14, GSTA5, NAA25, GTF2F2, SMG6, BCAP29, NDUFB3, MIS18BP1, OCM2, RSRC2, PCYT1A, HNRNPA1, SMG7, HDAC2, LAMTOR3, TMX2, TUBG2, GEMIN5, H2AJ,
KRTAP4-4, CTAGE9, ZNF273, CSTF1, H2BC5, MRPL17, GPR61, KDM2A, PTMA, KLRC2, XCL1, HMGB3, KRTAP19-7, SDHD, FAM86C1P, PLG, STX5, ZBTB14, EPC2, KIF4A, RBM22, CHMP5, NUP54, RBM14, NOP53,
MIX23, GGTLC1, VCX2, RFPL4A, ACTG1, RILP, SLC25A5, WDR24, NUP93, TMEM167A, KIAA2013, RRP36, PAK1IP1, HYOU1, PGK1, RHOT1, PPP6R3, AK2, ACTR3C, PRKACA, FAF2, SFTA2, TBCC, CCDC107, CTAG1B,
PPA1, YIPF3, PLAC9, DRD5, SNRPA, CHD4, ZSWIM8, CIAPIN1, INTS1, ALDOA, ZNF98, TEX10

Cells: OACM5.1 C (Cancer Cell Line)
Setup: Timecourse, 14 Days
Phenotype: cell proliferation
